Gene set: Bisphenol A-100 mg/kg in Corn Oil-Rat-Spleen-3d
Species: Rattus norvegicus
Database: Enrichr library DrugMatrix
Set type: genes differentially expressed in rat or human cells and tissues after a compound
Resource: https://ntp.niehs.nih.gov/drugmatrix/

Up-regulated or higher (277):
Ackr3, Acta2, Acyp1, Adgre5, Adora3, Akap17a, Akt1, Aldh3a2, Ampd2, Ankrd10, Ankrd13c, Ap2m1, Arf4, Arfgef1, Arhgap45, Arhgdib, Arhgef18, Arhgef3, Arl5c, Arl8b, Arrb2, Atp2b1, Atp5f1a, B3GNT1, Banf1,
Bcap31, Blk, Bpgm, Btf3, Btg2, Bud31, Bzw2, C17h6orf62-ps1, C1h9orf40, Capn15, Cblb, Ccl6, Ccni, Ccnt2, Ccz1, Cd37, Cd53, Cd74, Cdc50a, Cdh1, Cdk11bl1, Cdk19, Cfl1, Chchd3, Chmp5,
Chordc1, Cib1, Cic, Clec4a3, Clu, Cnp, Coro7, Cotl1, Cr1l, Creld2, Cul3, Cxxc5, Dennd5a, Dhx38, Diaph1, Dnaja2, Dync1i2, Dyrk2, Ece1, Eef1b2, Eef2, Eif3h, Eif5, Eif5b-ps1, Enc1,
Ewsr1, Fam193b, Fbl, Fcmr, Fgl2, Fmnl1, Fmnl3, Fos, Fth1, Glod5, Glul, Gmfg, Gnb1, Gpsm3, Gspt1, Hectd1, HIAT1, Hmga2, Hmgn1, Hmgn3, Hnrnpk, Hnrnpm, Hrg, Hspa5, Ibsp,
Ifngr1, Il16, Il2rg, Impact, Inhbe, Ints13, Ip6k1, Irf2bpl, Irf7, Jchain, Kank1, Kdelr2, Klf4, Lcp1, Lcp2, Lmbrd1, LOC366772, LOC685548, LOC690109, Lrg1, Lsm14a, Lsm5, Lsp1, Lyl1, Lyz2,
Map2k1, Marcks, Med1, Mfge8, Mgat3, Mier1, Morc3, Mrfap1, Msl1, Msl2, Mta2, Mxd4, Myadm, Mycbp2, Myh9, Myo9b, Ncoa1, Ndufb8, Nek9, Cbfb, Nlgn2, Nme2, Nop53, Npc2, Npy,
Ogt, Os9, Pabir1, Park7, Pcbp1, Pde4b, Pdia5, Pecr, Pnrc1, Popdc2, Ppp1cb, Ppp2cb, Ppp3r1, Prex1, Prg2, Prkd2, Prkd3, Prpf38b, Prpf39, Prph, Psma5, Ptcd3, Ptp4a3, Ptpn11, Ptpn18,
Ptpn6, Ptprc, Pts, Pum2, R3hdm1, Rab24, Rab5if, Ranbp9, Rassf5, Rbbp6, Rbbp7, Rbis, Rbm25, Rbm39, Rere, Rfc1, Rilpl2, Rnase4, Rnasel, Rnaset2, Rpl10, Rpl12, Rpl23, Rpl29, Rpl32,
Rpl6, Rps11, Rps17, Rps19, Rps20, Rps3a, Rps5, Rps6, Rps8, Rreb1, Rsad2, Rsrc2, RT1-DMb, Runx1, Rybp, Sdcbp, Secisbp2l, Selenof, Sf3b3, Sh3bgrl3, Sik1, Slc40a1, Smap2, Snrpel1, Snw1,
Snx2, Snx5, Son, Sparc, Spcs3, Spop, Srrm2, Ss18, Stard7, Stk10, Stk38, Stt3b, Sypl1, Tacr1, Tagln, Tagln2, Tardbp, Tcf4, Tcp11l2, Tgoln2, Tm9sf2, Tmem176a, Tmem204, Tns1, Trappc13,
Trappc2, Trim5, Tsc22d4, Txn1, Uba2, Ube2j2, Ubl3, Uhrf2, Unc93b1, Vdac2, Vegfa, Vim, Vmp1, Vrk3, Vsir, Wbp1l, Wdr1, Wipf1, Wtap, Zc3h15-ps3, Zfand6, Zfp110, Zfp219, Zfp330, Zfp36l1,
Zfp36l2, Zup1

Down-regulated or lower (323):
Abcb10, Actl6a, Aif1, Akr1a1, Akr1b1, Alad, Alas2, Aldh16a1, Alox15, Anapc11, Ankmy2, Apeh, Apoa1, Apoe, Arf5, Arhgap11a, Arl4a, Asic3, Asns, Atosb, Atp1b3, Atp5f1d, Atp5mc2, Atp5mc3, Atp5pb,
Atp5po, Atp6v1c1, Bach1, Bcas2, Bcl2l13, Bloc1s2, Bnip3l, Bola3, Bri3, Bsg, Bzw1, C18h18orf32, C1qa, C1qb, C1qc, Ca2, Calm2, Calm3, Cavin3, Ccl5, Ccna2, Cd36, Cd48, Cd63, Cdc42,
Cdca8, Cdk1, Cdkn2c, Cdr2, Cenatac, Ciapin1, Cisd1, Ckap5, Clic2, Clns1a, Cmpk1, Comt, Cops9, Copz1, Cox14, Cox5a, Cpeb4, Creg1, Csrp1, Ctbp1, Ctla2a, Ctss, Cuta, Cxhxorf38, Cyb5a,
Cycs, Dapk1, Dctpp1, Dek, Dhrs1, Dhrs11, Dlgap5, Dnase1l3, Dohh, Dpm2, Dusp7, Dut, Eef1e1, Eif2s1, Eln, Emb, Exosc4, Fam111a, Fam117a, Fam120a, Fcgr3a, Fcgrt, Fcna, Fech, Fermt3,
Fkbp1a, Flna, Fn3k, Gabarap, Gadd45a, Gadd45gip1, Gata1, Gclm, Ghdc, Gins1, Gpnmb, Gpx3, Gsta2, Gstp1, Gtf2b, Guk1, Gypc, Hacd2, Hemgn, Hipk1, Hk1, Hmbs, Hmgb2, Hmox1, Hnrnpa1,
Hprt1, Hspa8, Hspe1, Idh3g, Incenp, Isca1, Itm2c, Kansl1l, Kansl2, Kat2b, Katnbl1, Kcna2, Kcnn4, Kel, Kgd4, Khk, Kifc1, Pnp, Kmt5a, Kmt5c, Lage3, Lamtor1, Lat, Ldha, Lgals3bp,
Lig1, LOC100910973, LOC100912041, LOC120102456, Lrba, Maf, Maf1, Map3k12, Mbd3, Mcm4, Mdc1, Mgat1, Minpp1, Mki67, Mkrn1, Mmp14, Mob2, Mpst, Mrpl14, Mrpl17, Mrpl53, Mrps5, Mtarc2, Mthfd2, Mxd3,
Mybl2, Nap1l4, Ncaph2, Ndufa5, Ndufb11, Ndufs7, Nedd4, Nedd8, Npm1, Nup35, Nxt1, Orm1, P4hb, Parl, Pcna, Pdia4, Pgap6, Pgls, Phospho1, Pilrb2l2, Pkd2, Plac8, Plrg1, Pmvk, Pola2,
Pole4, Polr1h, Polr2c, Polr2g, Pop7, Ppa1, Ppp1cc, Ppp1r9b, Prc1, Prdx1, Prdx2, Prdx4, Prf1, Prkag1, Prps1, Psma1, Psma6, Psmb10, Psmb3, Psmb7, Psmc5, Psmd11, Psmd3, Psmd6, Psme1,
Psme2, Psmg1, Ptpa, Ptpro, Pttg1ip, Rab11b, Rack1, Ramp1, Ramp2, Rarres2, Rfc3, RGD1561181, RGD1564906, Rgs19, Rheb, Rhoc, Rhog, Rnf10, Rnf114, Rnf5, Rnh1, Rpl10a, Rpl39, Rps10, Rps15,
Rpsa, Rraga, Rrm1, Rrp7a, RT1-Da, S100a4, S100a9, Sae1, Sars1, Sec11a, Selenop, Serp1, Serpini2, Sft2d1, Shmt2, Skap2, Slc25a20, Slc25a3, Slc3a2, Slc48a1, Slc6a18, Slc7a7, Smox, Snx3, Sod1,
Srd5a3, Srsf5, Ssna1, Ssr2, Stmp1, Stradb, Sub1, Sumo3, Supt16h, Swi5, Taldo1, Tcp1, Tfrc, Thpol1, Timm23, Tle5, Tmcc2, Tmed10, Tmem14c, Tmem223, Tmem256, Tmem50a, Tnf, Tpm4, Tprg1l,
Tpt1, Trak2, Trir, Tspan8, Tuba1b, Tubb4b, Tubb5, Tyms, Tyrobp, Ubl4a, Ucp2, Unc119, Unc50, Urah, Urod, Usp5, Vcam1, Vps29, Wbp2, Xpo7, Ybx3, Ypel3, Ypel4
